Organism: Homo sapiens
Source: Enrichr library Sciplex Drug Perturbation Signatures 2025
Set type: genes differentially expressed after treatment with a drug or compound
Resource: https://jaspar.elixir.no/

Up-regulated or higher (498):
ABCC3, ABCC5, ABL2, ACACA, ACAP3, ADAMTS19, ADCY1, AFG2A, AGFG1, AHCYL1, AHCYL2, AKAP9, ANAPC16, ANAPC5, ANK3, ANKLE2, ANKRD11, APMAP, ARF1, ARFGEF1, ARFGEF3, ARHGAP5, ARHGEF3, ARID1A, ARL3,
ARPP19, ASB13, ASXL2, ATIC, ATOSA, ATP13A3, ATP1B1, ATP2A3, ATP2B1, ATP5F1E, ATP6V0A1, ATRX, ATXN1, ATXN7, AUTS2, BANP, BASP1, BAZ2A, BAZ2B, BCAP31, BCAS3, BCCIP, BCL2, BLTP2, BMPR1A,
BPTF, BRI3BP, BSG, BST2, CACNA1D, CALM1, CAMK2G, CAMSAP2, CAPN7, CASKIN2, CBR4, CBX5, CCAR1, CCDC47, CCL5, CCNI, CD63, CD9, CDC42SE1, CDC73, CDK13, CDK8, CDV3, CELF1, CELSR2,
CENPB, CEP128, CEP170, CEP350, CERS2, CERT1, CHD6, CHD8, CHKA, CIRSR, CLN6, CLTC, CLU, CNKSR3, CNOT1, CORO1B, COX6C, COX8A, CPA6, CRACD, CREBBP, CRK, CSDE1, CST3, CTNND2,
CUEDC1, CYB561, CYRIB, DCDC2, DCTN1, DCUN1D1, DEK, DENND5B, DGKD, DHCR24, DIP2B, DIP2C, DLG1, DNAJC1, DNAJC5, DNASE2, DNPEP, DOCK1, DOCK8, DOP1A, DROSHA, DSTYK, DYNC2I2, DYRK1A, EEF1A2,
EEF1D, EEIG2, EGFL7, EHMT1, EIF4G3, ELF2, ELOVL1, ELP2, ELP4, EPCAM, EPS8, ESCO1, ESR1, ETFB, EVL, EXOC6, EXT1, FAF2, FAM168A, FAM168B, FARSA, FAU, FBXW11, FBXW7, FLNA,
FLNB, FOXK2, FOXO3, FOXP1, FTH1, FTO, FTSJ3, FUBP3, FUT8, FXYD3, GALNT11, GANAB, GATA3, GDI2, GDNF, GFOD2, GHR, GIGYF2, GMDS, GMPS, GNAS, GNS, GOLGB1, GPATCH2, GPATCH2L,
GPC6, GPD2, GPHRA, GPRC5A, GREB1L, GRHL2, GRINA, GTF3C4, GULP1, HARS1, HDGF, HECW2, HERC2, HERC4, HGS, HIP1, HNRNPL, HSD17B4, HSP90AA1, HSP90AB1, HSPA8, HSPA9, HUWE1, IGFBP5, INTS6,
IRF2BPL, JARID2, KIF1B, KMT2A, KRIT1, KRT18, KRT19, KRT8, KTN1, LARGE1, LARP4B, LCOR, LDAH, LIN52, LLGL2, LMAN2, LMBR1, LOC112694756, LPGAT1, LRBA, LY6E, LYPD6B, MACF1, MACO1, MAGI3,
MALRD1, MAP2K2, MAP3K3, MAPK9, MARF1, MAVS, MBNL1, MCM4, MDM2, MED12L, MED13, MED14, METRNL, MFSD1, MGAT4A, MID2, MINK1, MMP12, MNAT1, MRPS23, MSI2, MTG2, MVD, MYDGF, MYO1B,
MYO9A, MYSM1, MZT2A, N4BP2, NAA50, NALF1, NBEA, NCOA4, NCOR2, NDUFV1, NEBL, NEDD4L, NFE2L2, NHS, NIPAL2, NME4, NOL11, NPAS3, NPEPPS, NPY1R, NQO1, NR2F2, NR6A1, NRCAM, NRDC,
NRG3, NUMA1, NXNL2, OLA1, OPHN1, OSBPL10, OSBPL2, P3H4, PACS1, PARK7, PARN, PBRM1, PBX1, PDCD4, PDE8A, PDIA6, PDPK1, PDZRN3, PFN1, PGCKA1, PGR, PHACTR2, PHACTR4, PI4KA, PIP5K1A,
PITPNA, PITRM1, PKM, PKN2, PLXDC2, PMEPA1, POLA1, POLR2D, PPIB, PPP6C, PPP6R2, PRDX5, PREX1, PRKAR1A, PRKCSH, PRKG1, PRMT2, PRPF8, PRRC2C, PRSS23, PSD4, PTBP3, PTGES2, PTK2, PTPN12,
PTPRE, PTPRK, PTTG1IP, PUM1, PURA, PURB, QKI, R3HDM1, RAB11FIP3, RAB14, RAB1A, RAB35, RAB6A, RABEP1, RACK1, RALY, RAPH1, RB1, RBM12B, RBM14-RBM4, RBM15, RBMX, RBPJ, RCAN2, RERE,
RGMB, RGS6, RHOA, RHPN2, RNASE1, RPL13A, RPL15, RPL23A, RPL31, RPL34, RPL5, RPN1, RPN2, RPS27A, RPS28, RPS3, RRM1, RSBN1L, RTN4, S100PBP, SACK1B, SAP30BP, SATB2, SAV1, SCAF11,
SCAMP2, SCCPDH, SCD, SCRN1, SDCCAG8, SEC61A1, SECISBP2, SEL1L, SERBP1, SETD5, SF3B1, SGCG, SIPA1L3, SLC15A4, SLC24A3, SLC30A9, SLC31A1, SLC35H1, SLC38A2, SLC39A6, SLC3A2, SLC7A5, SLMAP, SMG1, SORT1,
SP2, SPAG9, SPDEF, SPECC1, SPG7, SPINT2, SPPL2A, SPTSSB, SQLE, SREBF1, SREBF2, SRPK2, SS18, SS18L1, SSBP3, SSH1, SSR2, ST14, STC1, STK24, STK38, STOML2, STRN3, STXBP5, SUMO2,
SYCP2, SYNJ2BP, TACC1, TACC2, TAF3, TALDO1, TANC1, TANC2, TAOK3, TASOR2, TAX1BP1, TBL1X, TCF25, TFDP1, TFF1, THSD4, TIAM1, TIAM2, TK1, TLK2, TMCC1, TMEM127, TMEM223, TMEM267, TMEM64,
TNK2, TNRC6C, TOB1, TP53BP1, TPGS1, TRIM56, TRIP12, TRPS1, TSPAN17, TTC17, TTC3, TXNDC15, TYK2, UBB, UBE2H, UBE2K, UBE2R2, UBL4A, UBR3, ULK4, VAV2, VCP, VIRMA, VKORC1L1, VPS72,
VTA1, WAC, WASHC4, WDR25, XBP1, XIAP, XPO4, XPR1, ZBTB11, ZBTB7A, ZC3HC1, ZFAND5, ZFHX3, ZHX3, ZMYND11, ZNF236, ZNF280D, ZNF385B, ZNF43, ZNF652, ZNF703, ZNF91, ZXDC

Down-regulated or lower (500):
SMG7, MYADM, ARIH1, PTBP1, PPIA, MACROD1, TATDN1, MYH9, AFF4, BMP7, PAWR, PPCDC, ENSA, RBBP7, LARP1, TMEM131, TRAPPC12, ALG5, SCUBE2, PPP1CA, DSCAM, BICRAL, RAB5A, GOLGA2, ATP9A,
TRA2A, WASHC5, NEMF, LITAF, AK1, SLC25A16, EVPL, ERBB3, RPS25, ATP6V1D, USP3, LGALS3, DHDDS, ATAD2, VPS13A, G2E3, NT5C3A, ABTB2, EHBP1, USP13, NCKAP5, PSPC1, KHDC1, TMEM178B, MAP2K4,
GNAQ, RPS2, PCLO, CALCR, KIAA0232, MAP3K5, ZBTB35, CLASP1, CENPK, SHISA9, ARID4A, ATRNL1, PPM1G, KMT2C, CA12, SKIC3, BAZ1A, TPM4, BTBD7, CLDN3, CLDN4, GNGT1, POLR1A, PPP6R3, PTPRF,
PPM1H, HACD2, RPS15A, PIK3R1, HSPB1, SPTBN1, CIP2A, MMADHC, TMSB4X, CERCAM, EEF2K, RALGAPA2, WWTR1, CEMIP2, NCOR1, EIF3B, CTBP2, EIF4E, ZNF609, SF3B3, WEE1, SMARCA4, ITPRID2, RPL6, NLN,
URI1, ABAT, AGO3, DBF4, PDS5B, OCIAD1, PAICS, MGAT5, PTPN3, RPL10A, CPEB3, ASH1L, ITM2B, PHIP, ADIPOR2, KRT80, RPS6, EPRS1, RPS11, ARFGEF2, APPBP2, USP6NL, DCAF6, ZER1, FKBP4,
DCAF10, ATP2C2, SCLT1, MYL6, ARHGEF11, VPS53, EFL1, ASCC3, TBC1D9, RPS8, TBL1XR1, TRIM37, HP1BP3, PPP2R5E, CNOT4, PHLDB3, KDM3B, GALNT15, MAN2C1, HSPA4, RANBP17, SCAI, GPHN, VMP1, MAPK1,
KCTD3, WDFY3, MYO19, CCNT1, AVL9, PPM1D, DDX5, AP1G1, SRRM1, H3-3B, RALGAPA1, SEPTIN6, CXXC5, SYT10, ZFP64, PCBP3, CBFB, MRPL41, KIF5B, PFKL, VCL, MREG, ELOVL6, UTRN, RASGRP1,
MAPKAPK2, PPM1E, YWHAE, KIF18B, ASPM, SULF2, FERMT2, RAD51B, ECHS1, IDE, KDM4C, SMURF1, TM7SF2, PAPSS2, CSTPP1, SLC25A25, CAPZB, PROC, SNX6, EXOC7, ADGRV1, TPD52L1, RBM25, SCD5, LDLRAD4,
GOLGA4, TRRAP, ACTN4, KIAA0586, MRTFA, YARS1, CYP1B1, CREB1, ARHGAP11B, CHD1, VTI1A, ANKFY1, PA2G4, SNX8, GOLPH3, SLX4IP, GAPDH, H2AJ, ITGB1, NUP43, KPNA2, ABL1, OSBPL1A, TPT1, SLC7A2,
TBC1D32, ARF4, STX8, DSTN, CELSR1, NHERF1, ADNP, RCOR1, EMP2, RBPMS, MAD1L1, AGAP1, METTL2A, KSR2, NIPBL, LYPLA1, ATP6V1G1, TMEM164, NOTCH2, MED13L, RMND5B, MDM4, SINHCAF, USP36, SYTL2,
MRTFB, DAAM1, RARS2, PTGES3, GNPDA1, SEMA3C, ABI2, ZRANB3, SPRED2, ATXN7L1, MUC16, ZDHHC12, NUP210L, HIF1A, SEC23B, PRLR, JMY, HMCN1, FBXO34, WWC1, SLC6A14, NDUFV3, MICAL3, TBC1D5, SPTAN1,
DNAAF9, TP53, CANX, DPP8, NPLOC4, MTDH, MBTD1, COBLL1, RPL30, MYOF, POTEF, AGR2, U2SURP, CSE1L, KPNA1, TMEM150C, NCOA3, DSG2, NIBAN2, DCAF7, SKA2, PDXK, CEP89, PIEZO1, RERG,
UBA1, PIP4K2A, MLH3, ADAR, KDM2B, BCL2L1, MCC, NDE1, PPP1R9A, VPS41, YWHAZ, MYL12A, TOP1, RBL1, BRIP1, COPB1, TUBA1C, LGALS3BP, AKIRIN2, RORA, THOC2, ABCC1, ATP5F1B, ARHGEF12, CHEK2,
LPCAT1, CENPF, GOLGA3, FOXO1, MTHFD1, MAPK6, GFRA1, FBXL17, TRIP11, SNRPD2, GNA14, PTPN1, GALNT10, SMAD3, SDC1, PI4KB, PBX3, POGZ, SASH1, ARHGEF28, SETD1B, ADI1, IGF1R, SNU13, CHD9,
RNASE12, TRNT1, APBB2, TOMM20, SRBD1, ANXA2, TAF13, POLR2A, YME1L1, CARS1, LONRF2, PPP2R3C, MKLN1, MZT2B, PEAK1, TMPO, IPO7, TAF1, NOP58, ADGRG6, RPL39, TARBP1, RLF, BUB3, TMEM87A,
CLIP1, PDXDC1, CERS6, SERINC5, SDK1, RBM39, JMJD1C, CSRP1, DSPP, ATP2A2, CCNF, MYO16, NUFIP2, NASP, IGBP1, HSP90B1, IFI6, CKAP5, ARSG, JAK1, ENO1, ELF4, ERC1, USF2, SERINC3,
SPTLC2, MAST2, SIDT1, NFIB, MYO6, ESYT1, HIBADH, CENPE, DTNA, SAPCD2, RPLP1, MCM3AP, PRR11, TRIM44, SEPHS1, UVRAG, SAP130, CLSTN2, RPL27A, MYH14, IRS1, HEATR6, SLCO3A1, COX6A1, CSNK1A1,
GRB2, FAM120B, TAPBP, MACC1, SIRT1, PDS5A, CHD4, HIPK2, TM9SF2, FBP1, PIK3CB, PRKCI, WAPL, MPP2, TNRC6B, LDLR, MAP7, NDUFS5, B4GALT1, PANK3, GPR107, TSC22D2, COG5, LSM14A, PKP4,
TMBIM6, NHSL1, MCCC1, IDI1, CUX1, DDX6, ZKSCAN1, KAZN, AREG, CADM1, RPL7A, PKIB, ARHGAP32, UBE2O, SRRM2, EPHA6, TUBD1, ZMYND8, ANKRD36C, ITGA2, FBXL20, GLG1, NAV2, MAST4, PIK3C2A,
EPB41, RPS29, H1-10, PARD6B, SRSF4, CUL3, RAPGEF1, LRIG1, SPSB1, FOXK1, NPDC1, CEP15, SRGAP2, GNA12, BRCA1, RPS6KA5, PABPC1, SEMA4B, COX4I1, LRMDA, RAP1B, IFI27, SLC25A32, UBE2I, WWOX

Gene list: MCF7 AG-490 100NM 24H
